Organism: Homo sapiens
Source: BioGRID ORCS
Library: Avana (CRISPRn, knockout, Cas9)
Format: Pool, negative selection
Genes scored: 17670
Analysis: CERES
Hit criterion: Score.2 (FDR) < 0.05
Study: Meyers RM (2017), PMID 29083409

Hits (1760):
PSMA1, POLR2L, RAN, PSMB3, SNRPD1, WEE1, PSMA6, VCP, EEF2, CDK7, PHF5A, RPS20, BUB3, PSMD14, ESPL1, CDC123, YRDC, SMU1, SARS1, EIF2S1, POLR3A, CHAF1B, POLR2E, YARS1, PSMB5,
BUB1B, GINS2, POLR2B, UBL5, POLR1C, CCT3, PPWD1, ANAPC11, LSM2, PDRG1, PSMA2, SNRPF, MAK16, ANKLE2, PRPF19, COPB1, SPC24, SF3A1, NEDD1, MASTL, UTP4, RPL7, ATP6V0C, SF1, SNRPB,
SNAPC1, TOP2A, SEC13, DYNLRB1, EIF3A, PSMA3, ATP1A1, UTP15, PUF60, CDC45, DONSON, DBR1, PAFAH1B1, PRPF38A, CHEK1, POLR2I, PSMA5, THAP1, TRAPPC3, SNRNP200, ARL2, TXNL4A, RRM2, CDC27, SNRNP25,
RPS13, HNRNPK, SYS1, KPNB1, NCAPG, RUVBL1, ISCU, SNRPA1, CDK1, POLR2A, VPS25, GINS1, RPL18, YJU2, PSMB6, BRF2, DTL, DDB1, PSMD7, TUBG1, COPB2, MTREX, ALG11, PWP2, POLR3H,
NUDT21, DTYMK, LUC7L3, BIRC5, KIF11, SRP54, RPS6, PMPCA, PRPF8, NCBP2, RNGTT, TBC1D3C, ETF1, TRAPPC1, U2AF1, INTS11, ERH, ECD, LRR1, RPS29, NEDD8, CARS1, SNAPC5, PRC1, PCNA,
RRM1, HNRNPH1, RPL5, SNU13, RBM22, POLR3B, SDE2, CLTC, SAE1, RPL27, RNPC3, HSPA9, PSMA4, RCC1, ATP6V1F, DHX37, INTS9, RBM14, POLR2D, SSU72, KARS1, AURKB, DHDDS, GPN1, PSMC3,
SS18L2, POLR3K, DDX49, RPS16, WDR43, DNAJC17, ATP2A2, RPL23, FARSB, COPS5, MTBP, NSF, RPA1, RPS11, SF3B5, RPL14, CDC5L, MED11, NIP7, ORC6, CHMP6, SNAPC2, MIS18A, SRSF2, CKAP5,
RPS15A, AARS1, EIF3I, MED4, PCBP2, CDCA8, ZMAT2, SMN2, CLP1, WBP11, PSMB2, SF3B4, TUT1, LSM7, NUP43, POLR2J, TXN, CIAO3, THOC7, SF3A2, SNRPC, RPL37, FAU, CDC23, XAB2,
RABGGTA, HARS1, POLE, COPA, MED30, CENPK, EIF4A1, TONSL, TRNT1, DDX54, GPN2, RIC1, CDC16, POLR2G, PHB1, ELL, TRAPPC4, LYRM4, EIF4A3, COPS6, ACO2, PFDN2, CENPN, CCT4, GINS4,
BMS1, CTCF, NARS1, RPL10A, XPO1, COG3, PRPF31, EIF3E, NUP93, XRCC6, RPL8, POLR2K, SRSF7, DYNC1I2, PRELID1, CDC7, NOP2, CLNS1A, DUT, RFC2, MMS22L, TUBGCP2, ACTL6A, IMP4, BUD31,
RFC3, NUP85, ANAPC4, PKMYT1, DHX8, POLE2, PLK1, POLR1A, PES1, MED1, RPL11, PSMD13, SNAPC3, DDX47, FBL, NFS1, RPAP1, RPS9, GPN3, PSMB4, TTC27, SNRPD2, GTF2A2, RPL18A, SNW1,
UBTF, RPL12, SRSF3, EIF5, RACK1, RPL3, GAPDH, NMD3, CHAF1A, CDC20, SNRNP35, SNRPB2, TUBB, TRAPPC5, SNRPE, RPLP0, SGO1, PRIM1, PSMD6, DHX15, EIF2B3, GEMIN5, CSE1L, COPE, GSPT1,
EPRS1, NOP58, SPOUT1, CSNK2B, TANGO6, DDX56, MED8, NDC80, HSPA5, SRSF11, RABGGTB, NUP133, CFAP298, U2AF2, RSL24D1, RPL17, RPL31, WDR5, ATP6V1G1, RAD21, RUVBL2, ELOB, SMC2, SUPT6H, EXOSC8,
DNM2, RPS28, HAUS6, GEMIN6, SF3B3, RPL4, CCT2, YKT6, PPP2CA, SBDS, TSR1, SAP30BP, COPS3, ARCN1, GTF2E2, ADSL, TIMM44, SEH1L, QARS1, PSMC5, SFPQ, RANGAP1, DDX10, GTF2B, FCF1,
ESS2, EIF3G, NUTF2, ANAPC2, USP5, ATP6V1A, DDX41, ZPR1, DCTN5, POLR1B, SBNO1, RPL24, NOP56, DYNC1H1, TARS1, GUK1, MCM7, IPO11, CHMP2A, CENATAC, MYC, DPAGT1, POP5, MED17, HINFP,
MCM5, AURKA, PPAN, TRMT112, RBM25, RRP12, SPC25, BANF1, RPS19, HSPE1, RPA3, HAUS5, KAT8, VPS28, POLD3, HNRNPC, EIF1AD, SMC3, CPSF1, WDR75, TTK, CSTF3, SLU7, EIF3CL, NPLOC4,
EIF3M, PRMT1, WNK1, BUD23, PFDN6, XRN2, UBA2, RSL1D1, IARS1, MCM4, CPSF3, ZMAT5, URB1, UPF1, TBCD, INCENP, POLD1, POLR3F, USPL1, RPL27A, TRAPPC11, NACA, SMG6, MVK, RPL32,
WDR18, NOC3L, RPL19, COPZ1, SAP18, TIMM13, TAF6, NCBP1, NOL10, TGS1, PELP1, NAT10, WDR74, NIFK, LTO1, RPS23, ZNF830, UBE2I, WDR3, IARS2, RPLP2, TCP1, TICRR, GPS1, POLA2,
MARS1, NUP98, GTF2H1, GTF2E1, TOMM22, RACGAP1, ISY1, ROMO1, SNRPG, EIF2B2, TBC1D3H, DDX55, NVL, PSMD3, CRNKL1, CPSF4, COPS4, CRCP, PAK1IP1, CWC22, RPS24, ALDOA, TFRC, UPF2, METTL16,
SEC61A1, NUS1, PHB2, NRBP1, PABPN1, ZNHIT2, ATP6V0B, EIF3D, TNPO3, CTDP1, SNRNP27, LSM8, INTS5, RBBP6, CPSF2, UBA3, CDCA5, VARS1, MAD2L1, NAA50, SOD1, CDC37, NUP160, TPX2, WDR12,
CCNB1, HAUS1, NOP16, UTP3, SUPT16H, UTP20, THOC5, PMPCB, POLR2C, SF3A3, CDC6, CDT1, DCTN6, POLR2F, EXOSC3, SRSF1, RPF2, USP36, PSMD11, SMNDC1, INTS8, INTS1, RPS18, CHD4, SF3B6,
NOP9, OSGEP, BYSL, CNIH4, RPAP2, PSMA7, CDC73, RBMXL1, SACM1L, NELFB, CHERP, DDX11, ZNF492, CENPW, NSA2, SNRNP70, NOP10, LSM3, EXOSC10, MIS12, ATP5F1D, VIRMA, PREB, RPL9, PRPF38B,
LONP1, SNIP1, TAMM41, RPL35, EXOSC2, CHCHD4, CDK9, HNRNPM, SYMPK, EXOSC7, NAPA, TIMELESS, KRABD5, SUPV3L1, GRPEL1, GOSR2, CACTIN, ESF1, EXOSC5, WDR82, PSMB7, RPL26, EXOSC6, NCAPD2, ARMC7,
OIP5, PRPF6, FOXD4, RBM19, SCAP, PSMC6, IMP3, INTS3, STX5, VPS13D, GAK, TUBGCP4, DCTN3, PPP4C, TSPYL5, LSM10, PPP1R8, NOL6, RRP1, ECT2, NLE1, MAT2A, DDX20, RAE1, PRPF4,
URI1, ANAPC1, MCM6, TXNL4B, EXOSC4, LSM4, TSG101, RPS3, MED22, MTPAP, SNAPC4, ATP6V1E1, KANSL3, SMG1, PDCD11, CTR9, LSM6, TRIAP1, PRELID3B, DDX18, PAM16, TBCC, KRR1, MED18, CCNH,
RGP1, WDR55, RBBP4, CNOT3, ABCE1, RPS15, DHX9, PSMD2, CSTF1, PLRG1, RAB6A, HEATR1, INTS7, BCAS2, WDHD1, ZC3H8, MCM2, VPS51, SHQ1, RPP40, TRRAP, RPP21, EIF3F, ARIH1, COPG1,
SSRP1, RPS8, PSMD4, NAA15, TAF7, CCNK, MED6, EFTUD2, CUL1, PELO, CAPZB, ACTR8, EIF2B1, KIF23, ANAPC5, RPN1, RPL13, GTPBP4, RBM39, MED7, CCT8, MEPCE, POLR2H, RPS12, UBR4,
RRS1, COPS8, PSMC1, SNF8, GNL2, PYROXD1, NOC4L, PSMD1, SYF2, GGPS1, SART1, RPP30, RAD51, IK, POP1, THOC1, GTF2H4, RPL36, RPL23A, DAD1, HNRNPL, TBCB, KIN, GMPS, SPRTN,
JAZF1, NOL9, WDR70, MED26, RPL30, FBXO5, NUF2, HSPD1, XRCC5, SNRPD3, POLR3D, METTL14, SKIC8, RFC5, EP400, WARS1, SRP14, H3C15, DSN1, ERCC3, WDR77, NXF1, RBBP5, SF3B2, CCNA2,
ATP5F1B, RPS27A, UQCRH, PPP1R10, DNAJA3, RPP14, RMP64, PLA2G10, DNAAF10, TOP3A, SCFD1, RPL37A, VHL, MDN1, ATP6V1H, ALG2, CDIPT, EIF5A, PRPF40A, NUP88, EIF6, POLR3E, MED21, NRDE2, CCT6A,
CHMP7, EAF1, RPL38, SRRM1, NSMCE1, RPS17, NDOR1, TBL3, SEC61G, DCTN2, PCF11, PCBP1, GBF1, ZNF207, RBM17, SF3B1, KIF18A, SART3, AIRIM, TAF1C, RPL15, EMC3, GMPPB, INTS4, LETM1,
CDC40, C9orf78, SLC7A6OS, PNN, RPL7A, LSM11, RPS14, RPS5, FARSA, LSM5, RPA2, GTF3A, ILF3, SPDL1, BRIX1, TAF2, DDX59, CRLS1, BANP, PPIL4, YARS2, DDX51, MIS18BP1, VMP1, ACTR10,
SMC4, UNC50, RBM48, ZNF559, FIS1, WDR33, NAMPT, CTNNBL1, PPAT, RBM8A, MFN2, EIF3B, PPP1R15B, GINS3, BARD1, HAUS4, GARS1, TUBGCP3, NCAPH, AQR, NOP14, PCYT1A, GNL3, MRTO4, SNUPN,
PMF1, IPO7, RPS25, UTP18, RAD9A, MFAP1, HJURP, AQP7, CCT7, DNAJC11, UBE2M, KRI1, MTOR, SUPT5H, ZBTB11, PAF1, STX18, BCLAF1, MNAT1, TRIP13, NAE1, CCT5, GEMIN4, TRAPPC8, FTSJ3,
TPR, UTP23, DDOST, NRF1, DHX33, SRP72, CENPH, HAUS3, KNL1, AHCY, NHLRC2, FIP1L1, METTL3, RAD17, CENPA, SRBD1, PGD, NMT1, FMC1-LUC7L2, TAF10, NUP214, BUD13, LTV1, RTF2, PAXBP1,
RPF1, PGS1, COG6, SKA3, USP37, TERF2, DIMT1, FAM25G, ST20-MTHFS, MCM3AP, HAPSTR1, NUP107, CCDC174, EEF1G, TMA16, CIAO1, RCL1, PHAX, ANKRD20A2P, KAT5, TTC1, PPP1R11, GTF2H2C, SUGP1, DHFR,
SENP6, HYOU1, BORA, SFSWAP, RRN3, IFITM2, ALG14, SPDYE1, RFT1, LARS1, RPAIN, NOL11, GGTLC2, SMC6, PSMD12, GTF2H3, ATP5ME, UTP6, TMEM258, SRP68, FDXR, GTF2F1, MED9, H2BC11, BOP1,
EIF4G2, POTEG, AHCTF1, EIF4E, NUBP2, PSMC4, RNMT, RPL36AL, RPLP1, ATIC, ATR, ORC1, AFG2B, UFD1, DCTN4, PPP1R2, RARS1, POLR3C, NOL7, SPCS3, EMC7, RBM28, RRP7A, EIF4G1, SPCS2,
IPO13, FBXL5, TRPM7, DHPS, DNM1L, TBCE, ATP5MF, MRPS21, DARS1, MPHOSPH10, HMGN2, CNOT1, CHCHD1, CEBPZ, TARDBP, SRP9, EIF3H, RPL7L1, UTP11, ERCC2, RPTOR, RNPS1, IFITM3, PSMG4, H2BC13,
ELP6, DDX24, C1D, PPARGC1B, HAUS8, PPP1R7, DHX16, ABCF1, RIOK1, AGAP6, RANBP2, POLD2, RPL34, GOLGA6L6, BUB1, EIF2B4, MRPL21, TUBGCP5, U2SURP, ATP5PB, CINP, SNRNP48, PPIL1, NBEAL1, PPIE,
ATP5F1C, KCMF1, AFG3L2, OTOP1, MED20, CUL2, ALG1, UBA52, PRMT5, PSMG3, TYMS, SRCAP, NUBP1, GTF2F2, SRSF10, PNPT1, SON, H2BC14, METAP2, KIF14, PAICS, RPS3A, DIS3, NOL12, ZWINT,
HAMP, RPS2, TAF8, TOMM40, TUBA1A, DPH3, EIF1, UBE2N, PFAS, EPN3, MED28, USP39, ATP6V1C1, RPE, RRP9, TTI1, SRRT, URM1, PPY, ACTR6, MYBL2, TACC3, TOMM20, PRPF3, TUBA1C,
ZCRB1, URB2, TAF5, CEP131, NOP53, OR1J1, LSG1, CPSF6, TMEM167A, ANAPC13, ZC3H18, NSL1, CMTR1, HMGCS1, RPL6, GRWD1, MAD2L1BP, TOPBP1, SETD1A, VPS41, BRD4, ELP3, INTS2, GJA3, WDR24,
TMX2, TPT1, TIMM10, EEF1A1, NOPCHAP1, EXOSC1, DENR, RBBP8, HNRNPU, COG1, EBNA1BP2, MAGOHB, PSMB1, PSMC2, UBE2C, SKP1, ALG1L1P, ATF4, ILF2, CYCS, HSCB, PTPMT1, SRP19, BRF1, CIAPIN1,
EXOSC9, ACIN1, MCRS1, CNN2, SMG5, RPL17-C18orf32, BRD2, SDAD1, NUDC, ZCCHC9, DMAP1, MCM3, LCE1C, ARID3A, MCL1, ARFRP1, ELOC, FAM32A, VPS52, PCID2, SMC5, OR5K2, ELP5, COPS2, CCDC86,
THOC3, INTS13, VMA12, OR4F4, UBAP1, NHP2, MAD2L2, RPS7, MYO1H, CCDC59, TBC1D3B, VRK1, RNF14, TICAM2, MOG, COG4, NSMCE3, GALP, MED27, ATRIP, COG7, ZNHIT6, ACTR2, BTF3, ZBTB35,
ICE2, PI4KA, CHMP4B, RFC4, ARRB1, MVD, AKIRIN2, CCDC144NL, YIPF5, PSME1, SLC9B1, TINF2, RTCB, NPAT, BDP1, UBC, RPS10, NUP62, INTS14, CHMP5, ATP6V1D, TMED7, NUP205, CDK11A, PTBP1,
MRPL33, NFYC, MRPS27, DDX42, NBPF3, NOL8, ACTB, TOP1, BRCA1, TFIP11, CHGA, ZNHIT3, FDPS, EIF4B, AP2M1, OR7A17, KANSL1, NELFA, RRP15, HMGCR, ELAC2, RFFL, RPIA, ELP1, GTF2A1,
GMNN, MRPL12, CEP55, CIAO2B, SEM1, DCAF15, ZFP90, TEX10, TMED8, PNO1, OR1D2, TRIT1, DNAJC19, RNF8, GEMIN7, COG2, MBTPS1, RAD51D, CPNE7, VMA22, CCDC144A, TTC4, EEF2KMT, ZNF253, TPRKB,
NUP54, RPP38, DDX19B, DSCR4, TNNT2, GTF2H2, CMPK1, SNRNP40, TAF1B, SLC25A3, TUBGCP6, DCLRE1B, MRPL57, SEC16A, MYBBP1A, EIPR1, ATP6V0D1, KTI12, E4F1, YBX1, MYADM, CEP192, PTPN23, RPN2, YEATS4,
KRT10, EIF2B5, MRPL4, CDC26, ANAPC10, HDAC3, PLK4, ZNF468, GOLGA6L10, SRSF6, TIMM23, CWC27, KRTAP4-2, POLRMT, TLN1, H2BC4, HGS, PKM, GTF3C2, CENPT, SLC7A8, NAA20, SMARCB1, RAD51C, SASS6,
WDR46, VPS18, OR2M3, MZT1, NSMCE2, GET3, RPS27, UMPS, SAMM50, POMP, LEMD2, TBCA, NUCLEOLIN, SUGT1, CENPC, KLC2, AGAP5, RIOK2, RTF1, USP7, SKP2, ATP5PO, ALYREF, CFAP20, ZNF382,
WDR25, OR8D1, MRPL54, NFYB, OR10C1, INTS15, MRPL55, NKAPD1, ETFB, MRPL10, HOXD13, NSMCE4A, TSEN54, NUCB1, NXT1, TAPT1, PPP1R12A, FDX2, ZNF728, HSPE1-MOB4, WBP4, MRPL39, COASY, IPO9, SRFBP1,
IFT70A, PPIL2, UTP25, CAB39, ATP5F1A, DDX27, STRN, ATP5PF, RPS21, THG1L, YJU2B, POGZ, CWC25, OR8A1, AK6, DOHH, YAE1, CDK2, GTSE1, PRPF18, TARS2, SOD2, SDHD, PDCD6IP, PSMD8,
PTCD3, ORC3, TNNT1, NAA35, PLEKHG3, GOLGA6A, FXN, HMGB1, ZNF317, GTF3C5, ZNF676, MARS2, GSDMA, 729574, SURF6, GFER, ITGB7, PPAN-P2RY11, OR4E2, CYB5B, MRPS23, DHFR2, POLR1F, SPATA31A6, SET,
FNBP4, PDAP1, BTBD9, NOC2L, PPP1CB, SUCO, NPHS1, OR6F1, DNAJC8, MRPS16, KRTAP5-7, ZNF763, TELO2, CAD, SLC39A7, NMNAT1, LURAP1L, LINC03124, TPP2, WSCD2, INO80, SUMO2, VPS54, ACHE, OR7D4,
KLHL11, ORC4, POLR2M, ZNF195, POLR1H, GTF3C1, IYD, PDE4DIP, PNKP, MRPL15, OSTC, DCTN1, OR4C6, ASH2L, GOLGA8K, MMACHC, MTR, REXO2, CENPE, SGF29, BTF3L4, CHTF8, ABT1, PWP1, DDX21,
RBM42, PPIH, GART, NAA25, THOC6, FUBP1, TADA3, CEP85, MRPL45, NUP155, INS, ZNF254, DR1, ZNF284, IMPDH2, ZFP69B, PGAM1, GLE1, ARGLU1, POM121, MRPL38, ZW10, H2AC13, FLII, H2BC6,
SDC1, EIF5B, TSEN2, USP8, GTF3C6, OR7A10, MIOS, TXNRD1, CCDC159, SDHAF2, UBXN4, DHODH, TP53RK, SRF, EFL1, OR2T3, EMC1, HYPK, PYM1, ZNF480, ASB4, TUBB8, DDX52, ZCCHC7, TRAIP,
ICE1, KRT18, PNISR, PIK3C3, NGDN, NUMBL, RBAK-RBAKDN, PPIA, MRPL43, PPM1E, ISCA2, FAM86B1, AAMP, POU5F1B, RPSA, CACNB3, RGPD4, GRAMD1A, LIN52, ENY2, RPL28, RPAP3, RNF40, AARS2, MRPL34,
MRPL16, DAP3, DDX46, PRKACA, UQCRB, ANKMY2, RCC1L, SCD, ADAR, TMEM132A, ZNF202, INO80B, RNF5, BRCA2, RSRC2, YEATS2, KCNC3, PSMG1, TENT4B, TFDP1, COX5A, LRRC37B, STAT5A, GABPA, GOLGA8R,
SIN3A, YTHDC1, MRPL2, ANKS6, FNTB, MOCS3, VEZT, MTHFD1, DNMT1, H2AC12, ATP5MG, NPM1, H3C13, LCE1B, OSBP, NSRP1, SLC38A7, NFRKB, ATP5F1E, NPIPA5, ZNF138, PRRC2A, LCE3C, YY1, MRPS12,
SDHB, ZNF442, CLDND1, CRACD, MRPS5, NOS1AP, TRMT5, KDM2A, TUBB3, C19orf53, RGPD6, BCL9, WBP1L, RTEL1, ANAPC15, COG5, NOB1, OR51E1, SGSM2, XRCC3, TUSC3, NUMA1, NUP153, OR1J4, KCTD10,
TUBA1B, UQCRC2, TGFB1I1, MRPL27, EXOC7, RFC1, CHORDC1, IDI2, ZNF577, LENG8, USF2, EARS2, H2AC20, GATA3, SGPP1, PRDM10, RNF20, EWSR1, OR1E2, SMUG1, EXOC3, ASF1B, SLC35G6, OR2T4, HIRA,
SLC25A26, MRPL49, OLFML3, BHMT2, CENPS, CLSPN, HNRNPA1L2, MRPS35, CORO7-PAM16, TBC1D29P, VCPIP1, UQCRFS1, TMEM184A, NDUFS5, LRRC37A3, NOTCH2NLA, C8orf44, RFK, ZNF133, TRPV3, MTRNR2L1, MRPS24, MRPL28, EEF1B2, POLR1E,
RPL41, RPS19BP1, DDX39B, BCS1L, ZBTB7B, HAUS2, TBP, HECTD2, ISG20L2, ACTR1B, SMG7, ZFC3H1, AFG2A, STRAP, MMS19, NUP58, PTMA, GTF2I, SARS2, ADSS2, H2BC3, ARGFX, SRRM2, NUDCD3, AZIN1,
ZNF14, PC, CUL3, PDPK1, MRPS6, BET1, JHY, TIMCC, NUCKS1, MRPS26, TRIP6, VPS33A, MRPL53, INTS6, DPY19L2, LAMTOR2, MRPL32, MRPL14, SKA1, MRPS7, ERVW-1, CHLSN, CPOX, FGF10, RAC1,
TIPIN, MRPL41, RPL13A, NBAS, ZNG1B, ATXN10, REV1, BCCIP, H2AX, H2AC7, GYS1, TKT, EPHA5, CLPB, MRPL35, CBX1, KRT17, ERICH6B, WTAP, PRP4K, ATP5PD, UPF3A, DDA1, TSLIG1, SYT1,
H2BC15, PSTPIP1, SMARCE1, FPGS, COX7C, DDX19A, MKNK1, TAF1A, ADAM23, PISD, INTS10, STRIP1, PIP5K1A, CFD, EMC4, PPA1, COX17, JMJD6, VPS37A, PPIAL4G, ABCB10, SEC63, NPEPPS, CTU2, ACTR1A,
DDX23, PTGES3, XPO5, UFM1, DLG1, NUP35, CS, RCOR1, GCN1, CENPL, MRPS11, ANKRD36, CYP4F11, SRPRB, NUDT4, GLRX5, KMT2D, TMED2, CASQ1, ZNF236, SLC4A7, UQCRC1, PSMD9, ARHGAP27, CFDP1,
PDS5A, CDRT15P3, TLX1NB, PSMG2, PABPN1L, SDHC, HLA-C, GPX5, PPRC1, ZNF431

Screen: Cell-essential genes in ChaGo-K-1
To identify gene hits at an FDR < 0.05, ORCS estimated FDRs for the CERES Avana dataset using customized gold-standard positive and negative sets of genes. The custom positive set included genes essential in at least 90% of cell lines in both the CERES Avana dataset (PMID:29083409) and the 10 lines included in Bertomeu et al. (PMID:29038160). The custom negative set included genes essential in zero cell lines from one of the two datasets and in <=10% of the other dataset.
Cells: ChaGo-K-1 (Lung Cancer Cell Line)
Setup: Timecourse, 21 Days
Phenotype: cell proliferation
